HNF1B (DataSet_01_103)
Homo sapiens, KnockTF

Method: differential expression after knockdown or knockout of a transcription factor or cofactor; direction is not given

Most changed genes, in the source's order (500):
TNFAIP6, SLC10A2, ANGPT2, CXCL3, ANKRD1, CCNA1, PROK2, VCAN, CCL20, MT1M, STEAP1, MAMDC2, LGALS14, CSHL1, TNNC1, CYS1, RELN, CSGALNACT1, C2CD4A, HSD17B2, SLC16A6, LAMA1, COL5A2, FRMD6, IFITM1,
SLC7A7, MMP10, CRYAB, PCSK9, NUDT19, DOK5, ALDH3A2, PODXL, PI3, LYPD1, RNF182, HOXC6, SLC2A3, BST2, FLRT3, CLTRN, CSH1, OLR1, CXCR4, APOM, HSPB1, CAVIN3, SHISA2, AFAP1L2, FLT3,
ALDH1A1, GBP3, OGFRL1, ADH1C, NR2F1, PDZK1, PGBD5, BCAT1, IL7, KLK7, OLFML1, BAMBI, CYP4X1, S100A9, COLEC12, ZNF804A, BMP5, CA10, TFPI2, C4BPB, SLC3A1, NOG, PLAT, CYP27A1, AGR2,
SOSTDC1, GCNT1, HOXC10, CD163L1, PHYH, HAVCR1, PLAC8, SERPING1, IL13RA2, DNAH5, HPGD, GSTP1, ST6GALNAC1, ABCA17P, SIRPG, BMP4, SFTA1P, SLC19A3, NRN1, PLAAT4, MT1F, ID3, SERPINB4, CNN3, LRP4,
BOLA1, SLC34A2, EN2, ADA, LGALS3BP, CLDN16, SERPINB3, SRGN, ANTXR2, SOX9, TMEM200A, CD1D, SCARA3, NQO1, TMT1B, ANKRD33B, C1R, CDH5, STK32B, FXYD2, SULF2, TRIM16, ZFPM2, MID1, ISL1,
CASP1, FKBP1B, GPX7, CMPK2, CDH17, CYFIP2, SULF1, ZNF114, CXCL1, REEP1, GNGT1, HHEX, HLF, PRKAR2B, LYPLAL1, S100A4, SEMG1, PDGFC, SEPTIN6, RBP4, SLCO4C1, IRX3, NCF2, LGALS1, CYP24A1,
SLC7A11, SLC1A1, LOXL1, ELOVL6, NR3C2, DKK1, TMEM45B, LINGO2, CHCHD10, SACS, GJB2, ADAMTS5, PTGER2, SEMA6A, KCNJ2, ROR1, RGS17, TPST2, ADGRL4, EGLN3, TGFBI, FREM2, CSTA, GH1, EIF4E3,
OAS1, ABCC4, CDA, CHST9, ZNF655, SINHCAF, RAB25, DSEL, IL33, RAB42, PSMB9, CD55, CYBRD1, PLEKHG1, ICAM2, SLC46A3, LAMP3, TMEM92, GIMAP2, CP, PAQR5, KAT2B, PKIB, TM4SF4, EXTL2,
HOXC9, CCR10, PALM2AKAP2, BACE2, TUBA1A, BIRC3, PFKM, CDC42EP5, VNN2, MEOX1, TXK, ELAPOR2, DHRS2, DMRTA2, PAK3, IGFBP3, TTC29, PSG9, GIPC2, SCEL, RHOU, HTRA1, KLK10, IL15, HS3ST3A1,
TMEM101, PLA2G4A, SMS, PTPRR, LIMCH1, SLFN5, PPP1R14C, CCDC9B, BLNK, FGFR1, AFAP1L1, LYPD6, CHST2, ARRDC4, SLC28A2, GNAL, LOX, GLCE, DAPP1, UNC5CL, PLPP3, IL23A, STXBP6, BMP2, STXBP1,
MYEOV, ZNF610, ATP10D, KCNK2, GLRB, LOC100422737, NFIL3, EMP1, CLDN2, GRB7, CFAP300, CXADR, EFNB2, ASPM, TMEM170B, SGMS1, GPX3, MIOX, DEPDC7, TOX2, UST, TUBAL3, MUC4, LIF, ARL4A,
CYP1B1, TNFSF9, PLCB4, SLC6A20, RCAN2, IFRD1, CPNE8, OSR2, CTHRC1, GHR, NRXN3, KLK6, CNRIP1, ENDOD1, ABCA1, BCO1, NBEA, DNAJC6, CYP4F3, EFHD1, STAMBPL1, USP18, FGB, ARG2, MNS1,
ASTN1, EDN2, MN1, C2CD4B, P2RY2, TNFRSF21, GRAMD1C, DEFB1, SLC39A10, MT1X, TCF7L1, ADRB2, AKR1B10, CCDC69, TENT4B, TMEM176B, TCAM1P, FAM133A, TFPI, SACK1B, CDH2, GCNT2, CDYL2, RNF19A, PROCR,
S100A8, GPR137B, SLC7A8, RAP1GAP2, HMGN5, C14orf132, RTN1, DPYSL2, RFLNB, PSTPIP2, CYP3A5, SUSD5, PLK2, TMEM47, TGFBR3, RIMKLB, RAB30, CYP2C18, PTGR1, ETS1, RAB27A, ANKMY2, GFRA1, BDNF, IGFBP2,
LACTB2, INHBB, PCDH7, TNFSF10, KLK8, IL32, FAM110C, POMZP3, UXS1, CPM, GJB6, ERP27, CARD16, IVNS1ABP, ZNF880, SYT14, EPS8, NUPR1, SHROOM2, GSDME, FAT4, RYR3, UCA1, RBKS, LYPD6B,
CAP2, BCL11A, GPRC5B, PROM1, COL18A1, CLEC4E, QPCT, CRIP2, PPM1E, MLPH, SGK1, CALB2, GSTM4, OSCP1, TCN1, NLRP2, CFD, MFSD2A, NMRAL2P, FOS, TMTC2, KYNU, LAMC1, LRIG3, PXDN,
SERPINH1, VSTM1, ANKRD22, NR2F2, SCCPDH, IFI44, DYNLT3, SLC2A12, CASP3, MAN1A1, ST3GAL1, IL1R2, CFB, PDP1, SLC23A1, TMPRSS3, ADAMTS15, LINC02381, AS3MT, NME4, FUT4, GLDC, GPR39, GLIS3, ARID5B,
CHRNA6, ZNF670, PRTFDC1, FGFBP3, BABAM2, LEMD1, FBXO17, CYB5D1, NAP1L5, LOC93622, FZD7, ACSM3, HNMT, SPINK1, SCD, GMPR, CLDN10, CLDN1, EEIG2, STING1, CAV2, INA, SLC48A1, ANXA1, GPX8,
DERA, RORC, EPSTI1, SMPDL3A, AP1S2, HSPA2, MLKL, ITGA6, MAP3K8, HK1, GAB1, MKX, TESC, SERINC5, TBL1X, MAL, SLC39A8, MSLN, TIMP1, PDGFA, CAV1, CLU, IFITM2, ZC3H12D, SLC7A2,
ZNF704, ANXA6, EHD1, LONRF2, DPPA2, TPD52L1, ZNF286A, FARP1, PIMREG, CCDC80, CCN2, MYD88, SPRY1, VAV3, CDKL2, PMEPA1, EPHX2, ZNF385B, CYRIA, TNFRSF14, CYB5A, LEPROT, AIF1L, TEX19, NKX2-3
